Linoleamide
Homo sapiens, Enrichr library LINCS L1000 Chem Pert Consensus Sigs

Set type: genes differentially expressed after treatment with a drug or compound
Resource: https://maayanlab.cloud/sigcom-lincs/#/Download

Up-regulated or higher (248):
ABCD3, AGT, AHNAK, AHSG, ALOX5AP, ANXA4, AP1S2, APEX1, APMAP, APOA1, APOB, APOBEC3B, APOC2, ARF3, ARF6, ARPC5, ASS1, ATP6V1B2, ATP6V1D, BEX3, BPIFA1, BTBD3, BTG3, C2CD2, C3,
C4BPA, CADM1, CAMK2N1, CARS2, CCL20, CD22, CD55, CD81, CD9, CD99, CDK1, CES1, CHMP4A, CHP1, CLDN3, CLEC2B, CLIC5, CLNS1A, COMMD8, COPS7A, CP, CST6, CTSV, CXCL13, CXCL14,
CXCL8, CYB5R2, CYP4B1, DAAM2, DCPH1, DCPS, DCT, DDX47, DGUOK, DLK1, DNAJA3, EFR3A, EGR3, EIF6, ELP3, EMP1, EMX2, ESR1, FABP1, FADD, FCHO1, FGG, FNTA, FOLR1, GAB2,
GAL, GAS7, GINS1, GJA1, GLDC, GMFB, GPNMB, GPRC5A, GRB7, GSN, GSTA4, HABP2, HACD1, HAL, HBB, HDAC9, HLA-DQB1, HOPX, HOXB2, HP, HPGD, HS3ST1, HSPA8, IER3, IFT57,
IGF1, IGFBP2, IL1RAP, IMP3, IRS2, ITM2A, KLK10, KLK7, KLK8, KRT17, LAPTM4B, LCP1, LGALS3, LIF, LIMS1, LMO4, LPAR1, LPXN, LSM1, LYRM4, MAD2L1, MAGEA3, MAGEA6, MAK16, MBP,
ME2, MITF, MKNK1, MRPL17, MRPL48, MSLN, MTX2, MUC16, NAB1, NAXD, NCALD, NFKBIB, NLRP2, NNMT, NOTCH2, NSG1, NUP62, NXN, OSBPL3, P2RY14, PAEP, PAK1, PBK, PCID2, PCOLCE,
PDCD6, PDGFRA, PDLIM2, PEA15, PFDN4, PFKL, PFN2, PLEKHF2, PMEL, PMM2, POLR3K, PPP1CA, PRAME, PRKD3, PSD4, PTGDS, PTGS2, PTPRM, PTS, PUDP, PUF60, QRSL1, RAB11FIP1, RAP1GDS1, RCN2,
RESF1, RETREG1, RFC3, RIMBP2, RIN2, RIPK4, RIPOR2, RNASE1, RND3, RRAS2, RRP8, S100A10, S100A6, SCGB1A1, SCGB1D2, SCGB2A1, SELENOP, SEMA4C, SEMA5A, SERPINF1, SFTPA2, SFTPB, SFTPC, SFTPD, SHROOM2,
SKP2, SLC17A7, SLC25A24, SLC26A3, SLC34A2, SLPI, SMS, SMYD2, SNRPB2, SORD, SOX17, SPON1, SST, SSX1, ST6GALNAC5, STARD7, STMN4, STUB1, STXBP6, TACSTD2, TAGLN2, TBCB, TCEAL9, TEX10, TFCP2,
TIMM8B, TIPRL, TMEM100, TMEM14A, TMEM158, TRAF3IP2, TSC22D1, TSEN2, TSNAX, TUBB4A, TXNDC9, TYR, TYRP1, UBL3, UGT2B17, UXS1, VPS28, VPS72, WDR12, WEE1, WFDC2, WT1, ZNF395

Down-regulated or lower (244):
ABCC5 ACAT2 ADGRG6 ADGRL4 AFF1 AGR2 AK4 ALAD ALDH1A1 ALDH2 ALDOB ANGPT2 ANPEP APOLD1 AQP1 AREG ASNS ATP1A2 BAG3 BGN BHLHE41 BLNK BMP6 CA12 CA2
CADPS2 CCL5 CDH5 CDK17 CDKN1A CHST15 CITED2 CLIC4 CNN1 COBLL1 COCH COLEC12 CRISP3 CSGALNACT1 CSRP2 CTSZ CXCL12 CYCS CYFIP2 CYP27B1 CYP51A1 CYTIP DACH1 DDIT3 DDIT4
DEPP1 DHRS3 DIXDC1 DKK1 DLD DLX2 DNAJB9 DNAJC6 EFEMP1 EIF3A ELOVL2 EPHX1 ERG F5 F8 FABP4 FADS1 FAXDC2 FBP1 FBXO11 FHL1 FKBP11 FNDC3B GADD45B GATA6
GATM GHITM GLUL GNAS GOLGA8A GOLT1B GOT1 GPX4 GRB14 GREM1 HERC6 HERPUD1 HLA-DQA1 HMGCS2 HMOX1 HSPA13 HSPA5 HSPA6 HSPG2 IDH2 IFI44 IFI44L IFI6 IFIT1 IFITM1
IFRD1 IFRD2 IL6ST IL7R IRAK1 ISCU ISG15 ITGB4 JCAD JMJD6 KAT6B KCNJ16 KDM3A KLF2 KRT13 LAMA4 LAMB1 LAP3 LIPG LTBP1 LTF LXN LYZ MACF1 MACO1
MAN1A1 MAN2A1 MAP1LC3B MARCKS MBOAT7 MEIS2 MGLL MGP MMP12 MPDZ MPO MX1 MYH11 MYO1D MYO5C MYRIP NAPA NEBL NFIB NRP1 NSDHL OAS1 OAS2 OAS3 OLFML2B
PABPC4 PALMD PAN2 PBX3 PCP4 PDLIM3 PDZRN3 PER3 PGD PGF PIEZO1 PLA2G2A PLN PLOD2 PLPP3 PLVAP PLXND1 POMZP3 PPP2R5E PRKAR2B PRKD1 PROM1 PSCA PTP4A1 PTPRD
RARRES1 REG1A RFC2 RGS1 RGS5 RHOBTB1 RNF10 ROBO1 RRAGD RTN1 S100A7 S100P SCD SDC1 SEL1L3 SELE SELP SERPINA3 SLC12A2 SLC17A3 SLC22A4 SLC39A8 SLC4A4 SLC6A14 SLC6A8
SLC7A1 SLC7A11 SORBS1 SORBS2 SPOCK1 SPRR3 SQLE SRC SRGN SRPX SRSF4 SSR4 STAG2 STOM SVIL SYNM TARP TBC1D1 TBC1D31 TCEAL2 TCN1 TESC TFF1 TFPI TGFA
TGFB1 THBS1 THBS4 TIE1 TM9SF3 TMC5 TNFRSF17 TUBB2A TUBB2B VCL VEGFA VWF WIPI1 WLS WWOX YPEL5 ZNF423 ZNF91 ZSWIM8
